Regions Susceptible Damage Pylori GSE55699 1
Homo sapiens, Enrichr library RNAseq Automatic GEO Signatures Human

Study: GSE55699
Set type: genes differentially expressed between conditions of a GEO RNA-seq study

Up-regulated or higher (250):
CDK5RAP1, HSPA4L, HCAR1, GATA4, LRPPRC, AGO1, IVD, MBNL3, ACAD8, MAGED1, SLC7A6, UGT2B15, PGRMC2, TEX261, SLC35A1, NUDT12, GCNT4, TMEM139, IFIT3, TOE1, NOP58, IYD, PBX1, PPFIBP2, NUDT16,
DDX54, FBXO9, SPHK2, WDR36, DDX18, B4GAT1, SLC4A8, POLR3H, ASH2L, STEAP3, VPS26B, GLT8D1, SCO1, ERICH5, AKAP1, MTUS1, CDC40, ANXA4, GFM1, FLRT3, AQP5, ZFPM1, MBOAT1, DNAJC22, POLR1B,
NOL9, NIPAL3, FAN1, FUT9, TMEM129, BANK1, SRGAP3, PRKDC, SCRN3, LUM, SMAD6, SCAP, DHX57, MLPH, PROM2, ANAPC5, CEBPA, ALDH18A1, PLA2G4A, MYLIP, FUNDC1, ANAPC13, GPAM, TXNDC5, ID2,
KITLG, CPT2, KALRN, CYP4V2, NAPRT, SLAIN1, CADPS2, ANKMY2, SLC22A5, C8orf33, BZW2, GMNN, ID1, PNPO, CFAP298, CXXC5, NUCLEOLIN, MAP9, TMT1A, CPT1A, KCNE3, VWA8, TESC, YTHDC2, RUVBL1,
ANAPC1, EHMT2, PLA2G12A, SLC29A3, KANK2, THRA, UGT8, SULT1B1, HSPA4, ATIC, OSBPL7, DKC1, NF2, KAT14, MLEC, SEMA4G, UBR3, PDE4DIP, ANKRD29, PEX1, DOLK, NAPEPLD, UBR7, FTSJ3, HES1,
TRNP1, TCTN3, ST6GALNAC1, NOC2L, ICMT, TRIP6, PA2G4, HSD17B2, SLC25A46, GPATCH4, DCAF13, AKR1C3, PRKACB, ALDH3A2, EPHA4, CCDC51, FDXR, ARHGEF17, PIK3R2, SCEL, XPO4, VGLL1, FZD4, CCDC85C, DDAH1,
TOMM70, IFT70B, IQGAP2, TEX2, MTHFD1, MCCC2, PPIL1, CDCA7L, SNX17, MPHOSPH10, ANTXR1, GALNT10, PRR15L, CARNMT1, PLAC8, CCDC25, FOXQ1, STARD7, PRPF19, HEATR3, NUCKS1, NOLC1, SAMM50, SPATA20, RFT1,
CLUH, UNC5CL, LRATD1, PET117, ABCA1, CNKSR3, USP5, HGH1, SEC23IP, PLA2G10, ALDH3B1, BICC1, GFUS, SLC9B2, URB1, EEF2K, RNF20, SLC7A7, ABCD3, LIMK2, LMO4, ZNF117, SLC9A4, ENC1, ACSS1,
ADH1C, MITF, DFFA, GALNT2, UNC93B1, JADE1, TSN, ATM, RAB20, HMGN2, FTO, THADA, L3MBTL2, PPP1R37, EARS2, TFAM, PLCE1, REXO4, BEX3, ACADM, ELAC2, SF3A3, DDX19A, PCNA, ABC13-47488600E17.1,
KIF26B, ALDH9A1, DIS3L, SLC22A3, ALAD, GATA6, POLR1A, ABCE1, TOR3A, SUPT16H, HAS3, COG2, PIK3R1, NRG4, INTS10, VSIR, WDR77, DTX4, PPL, UCK2, LPCAT3, LSG1, DBT, AGPAT5, ESRP2

Down-regulated or lower (250):
ABTB2, AC005077.14, ACSL4, ADAM8, ADAMTS9, AGO2, ANGPTL4, ANKLE2, ANO6, APOBEC3B, AREG, ARHGAP42, ARHGAP5, ARID3B, ARL5B, ARRDC2, ARRDC3, ATF3, ATF4, ATG2A, ATP2B4, B3GNT5, B4GALT5, BBC3, BCL3,
BHLHE40, BIRC3, BMAL2, BNIP3, BNIP3L, C3orf52, CA12, CACNA1C, CCDC85B, CD55, CD9, CDCP1, CEP85, CFLAR, CHD2, CLCF1, CLDN18, CLDN4, CLDN7, CLIC4, COXFA4L2, CPEB2, CRABP2, CSF1, CSGALNACT2,
CSRNP1, CXCL1, CXCL3, CXCL8, CXCR4, DAPP1, DDIT4, DNTTIP1, DUOX2, DUOXA2, DUSP1, DUSP10, DUSP5, DUSP6, DUSP8, ECE1, EFNA1, EGLN3, EIF1, ENO1, ENO2, EPB41, EPHA2, ERN1, ERO1A,
ERRFI1, ETS1, F3, FBXO32, FEM1B, FEM1C, FERMT2, FOSL1, FOXN2, FOXO1, FOXO3, GBE1, GCLM, GJB4, GK, GPR37L1, GRB10, GTF2IRD1, HBEGF, HIVEP2, HMGA1, HMGCS1, ICAM1, IER5, IFNGR2,
IFRD1, IL23A, IL2RG, IL4R, IRAK2, IRF6, ITPKC, KCTD9, KDM6B, KDM7A, KIAA0040, KLF6, KLHL21, LAMB3, LAMC2, LDAF1, LDHA, LDLR, LHFPL2, LIF, LIPG, LMO7, LPIN1, LPIN2, LRCH1,
MAFF, MAFK, MAP1LC3B, MAP2K1, MAP2K3, MAP3K8, MAPK6, MET, MMP10, MPZL3, MSANTD3, MTMR11, MYO5B, N4BP1, NAV2, NCOA7, NECTIN4, NFKB1, NFKB2, NFKBIA, NLRC5, NPC1, NR1D1, NR4A2, NUP58,
NUSAP1, OAF, OGFRL1, OPTN, OSMR, PALM2AKAP2, PARD3, PDK1, PDLIM4, PEAK1, PFKP, PGK1, PI3, PIGA, PIM3, PLAU, PLAUR, PLOD2, PMAIP1, PNRC1, POFUT4, POU2F3, PPARD, PPP1R15A, PPP2R5B,
PRDM1, RAB3B, RAB3IP, RAB8B, RAC2, RAP1B, RAPGEF1, RASA2, REL, RELA, RELB, RESF1, RICTOR, RIPOR1, RNF19B, RNF24, RORA, SBNO2, SEMA4B, SERPINB7, SERTAD2, SFN, SGPP2, SH2B3, SLC12A7,
SLC25A23, SLC2A1, SLC2A6, SLC38A2, SLC7A1, SNX9, SPRY4, SQSTM1, SREK1IP1, SSH2, STAT5A, STK40, TANK, TFE3, TICAM1, TIPARP, TLR2, TMCC3, TMEM265, TMPRSS2, TNF, TNFAIP3, TNFRSF10B, TNFRSF9, TNIP1,
TNIP2, TRAF1, TRIB3, TRIM29, TRIM31, TTC9, TUBB6, TXNRD1, TYMP, UBC, UGCG, UNC13A, UPP1, USP12, USP53, VDAC2, VEGFA, VNN1, XDH, ZC3H12A, ZDHHC18, ZFP36, ZFP36L1, ZNF165, ZNF267
